# GSE149468 Fasting-22Hrs Mm Cerebellum

Organism: Homo sapiens
Source: Enrichr library Diabetes Perturbations GEO 2022
Set type: genes differentially expressed in disease samples or models against controls
Resource: https://appyters.maayanlab.cloud/#/Gene_Expression_T2D_Signatures

Up-regulated or higher (153):
ACOXL, ACTL9, ADAM8, AKAP14, ALOX12, AMELX, ANKMY1, ANKRD65, APLNR, AQP1, AQP3, ASIC3, ATP6V1E2, BAIAP2L1, BPIFA1, BTLA, C5AR1, CALCB, CALML4, CCDC146, CCDC158, CCDC170, CCDC60, CDKN3, CDRT4,
CEACAM19, CEACAM20, CELA2A, CFAP61, CIMAP1A, CLDN2, CLDN22, CLDN9, CLEC7A, CLEC9A, CNTD1, COL14A1, COL7A1, COL8A1, COLEC10, COX7B2, CSN3, CTRC, CXCL10, CXCL11, CYP27B1, CYP2R1, DCDC2C, DLX6, DNASE1L3,
DRC7, DSP, EHF, EIF4EBP3, ENPP2, F5, FAM187A, FAP, FBXO43, FERMT1, FOLR1, GCM1, GDF1, GLIPR1L2, GNAT1, GNGT1, GNRH1, GPR152, GPX6, HOXA7, HYAL3, IGFLR1, IL18R1, IL21, KCNE2,
KCNJ13, KL, KRT18, KRT35, LBP, LEAP2, LENEP, LMNTD2, LPAR2, LRRC34, LYPD2, MAP3K15, MAPK15, METTL21C, MFRP, MUC1, MUC2, MYO15B, NT5C1B, OCA2, OOEP, PLA2G4C, PLAC8, PNLIP, PODNL1,
POU2AF1, PRLR, PRM3, PRR32, PRSS57, PTPN7, PTPRCAP, PZP, RAB20, RBM47, REG3G, S100A7A, SCGB1C1, SCML2, SEMA3B, SERINC4, SH3RF2, SLC15A2, SLC18A1, SLC26A3, SLC39A4, SLC45A2, SLC4A5, SLC67A1, SMIM22,
SOSTDC1, SOX30, SPATA18, SPATC1L, STX11, SYNPO2L, TC2N, TCP11, THEMIS, TIGIT, TMEM184A, TMEM207, TMPRSS6, TNFRSF17, TNFRSF18, TNFSF15, TNS4, TRIM14, TROAP, TRPV4, TTR, TUBA1C, UBTFL1, UMODL1, UNC93A,
VPREB1, WFDC2, WT1

Down-regulated or lower (183):
ACBD7, ACE2, ADA, ADAMTS19, ALK, ANGPTL4, ANKRD34C, ANKRD63, ANO7, ARHGAP36, ARHGAP9, ASB16, ASIC4, ATP10A, AVPR1A, BAIAP3, BATF3, C1QL4, CAMKV, CAMP, CARTPT, CBLN2, CBLN4, CCKAR, CD101,
CD79B, CDH6, CDH9, CEBPD, CHAT, CHODL, CHST13, CKM, CPNE7, CRACR2A, CRHBP, DCC, DDN, DEFB1, DMRTC2, DOC2A, DRD2, DUOXA1, ECEL1, EGFL6, ENC1, EPHX3, EPX, ERLN, F9,
FAM110C, FIBCD1, FMO2, FSD2, FST, GABRA5, GABRQ, GCNT7, GDA, GHSR, GIMAP5, GLRA3, GPR15, GPR83, GRP, GUCY2F, HCRTR1, HSD17B2, HTR1A, HTR2A, HTR4, ICAM4, IDO2, IL12RB1, IL31RA,
IL7R, INHBC, IP6K3, IRS4, ISM2, ITGAD, JPH2, KCNA10, KCNA5, KCNC2, KCNH5, KCNIP2, KCNJ4, KCNK15, KCNK7, KCNV1, KCTD16, KRT77, LCK, LHX2, LHX9, LMO3, LPAR5, LRRC69, LYPD6B,
MADCAM1, MAFF, MALL, MCHR1, MEIS2, MROH6, MYH3, MYH4, MYO3B, MYOZ1, NDST4, NGB, NOSTRIN, NPS, NR4A3, NR5A2, NRGN, NXPH2, PAH, PAK6, PAX5, PAX7, PCDHB1, PDYN, PLIN4,
PMFBP1, POU4F1, POU4F2, POU4F3, PPP1R3G, PRKG2, QRFPR, RASEF, RASGRF2, RGS1, RLN1, RNASE6, RXFP3, SACK1F, SCN4A, SERPINA12, SHOX2, SIX3, SLC12A1, SLC14A2, SLC17A6, SLC27A6, SLIT1, SLITRK6, SST,
SSTR4, STYX, TAC1, TACR1, TACR3, TCF7L2, TECRL, TECTA, TECTB, TEX35, TFAP2D, TM4SF5, TMEM156, TMEM182, TMEM215, TMEM26, TNMD, TNNC2, TNNI2, TNNI3K, TNNT1, TNNT2, TNNT3, TOX3, TPSB2,
TRIM38, TSHR, TSLP, TXNIP, UPK1B, VIP, XRRA1, ZBTB16

Study: GSE149468
